# Linking Indirect Cytomegalovirus Monocyte GSE132048 5

Organism: Homo sapiens
Source: Enrichr library RNAseq Automatic GEO Signatures Human
Set type: genes differentially expressed between conditions of a GEO RNA-seq study

Up-regulated or higher (250):
ABCA1, ABI1, ACE, ACOT9, ACSL1, ANKRD22, ANXA2, ANXA4, APOBEC3A, APOBEC3G, APOL1, APOL6, ATOX1, ATP6V1H, B2M, B3GNT2, B4GALT5, BAG1, BARD1, BASP1, BAZ1A, BCL2L13, BLZF1, BRD7, C1GALT1,
CALHM6, CALM1, CAPN2, CASP3, CAST, CBR1, CCL13, CCL18, CCL2, CCL3, CCL4, CCL7, CCL8, CCNA2, CCRL2, CD274, CD38, CD40, CD59, CDK17, CGAS, CIRSR, CKAP4, CMPK2, CNDP2,
CNP, COXFA4L3, CREG1, CSTB, CTSB, CTSC, CTSL, CXCL10, CXCL11, CXCR2P1, CYP19A1, DDX60L, DEFB1, DEK, DENND1B, DHX58, DNAJA1, DOCK8, DRAM1, DYNLT1, EHD4, EIF2AK2, EMP1, EPSTI1, EXOSC9,
FFAR2, FGD2, FMR1, FPR3, FUT4, GBP1, GBP3, GBP4, GBP5, GCH1, GCNT1, GLUL, GMPR, GPBP1, GPD2, H3-3B, HACD4, HERC5, HESX1, HLA-A, HLA-C, HLA-E, HPSE, HSP90AA1, IDO1,
IFI16, IFI27, IFI44, IFI44L, IFI6, IFIH1, IFIT1, IFIT2, IFIT3, IFIT5, IFITM2, IFITM3, IFNB1, IL10RA, IL15, IL1RN, IL4I1, IRF2, IRF5, IRF7, ISG15, ISG20, JAK2, KARS1, KAT2B,
KIAA0040, KLF6, KPNB1, LCP2, LGMN, LILRB2, LILRB4, LPCAT2, LYN, MARCKS, MCUB, MGAT4A, MS4A4A, MS4A6A, MSR1, MT2A, MX1, MX2, MXD1, N4BP1, NADK, NAGK, NAMPT, NBN, NCF1,
NCOA7, NFE2L3, NMI, NPC1, NT5C3A, NUPR1, OAS1, OAS2, OAS3, OASL, OPTN, OSBPL1A, PAQR8, PARP14, PARP15, PATL1, PCGF5, PHACTR2, PLEKHO1, PLSCR1, PML, PNPT1, PPBP, PPM1K, PPP2R2A,
PSMA2, PSMA4, PSMA5, PTGER2, PTP4A1, RAB8A, RAB8B, RABGAP1L, RASGEF1B, RBMS1, RGL1, RIGI, RIN2, RIPK2, RNF114, RNF213, RSAD2, RTCB, RTP4, RUBCN, SAMD9, SAMD9L, SAMSN1, SAT1, SCARB2,
SECTM1, SERPINB1, SERPINB2, SERPINB9, SERPING1, SH3GLB1, SLC1A4, SLC25A24, SLC30A1, SMCHD1, SNN, SNX10, SNX2, SNX6, SOAT1, SP110, SPART, SPATS2L, SPPL2A, SPTLC2, SRGAP2, SRGAP2C, ST8SIA4, STAT1, STK17B,
STK24, STOM, TAP2, TCN2, TENT4A, TFEC, TMEM268, TMEM50A, TNFSF10, TNFSF13B, TPM3, TRIM22, TRIM25, TRIM38, TXN, UBE2F, UQCRFS1, USP18, USP25, VCPIP1, VIM, XRN1, YWHAZ, ZNG1B, ZNRF2

Down-regulated or lower (250):
RPS5, CEBPA, CXCL8, ACAT2, RNF125, FOS, STX10, TBL1XR1, BLOC1S6, RTN1, COTL1, ATP6V1A, PTGFRN, KCNK6, PID1, EDNRB, MPZL1, EGR3, APRT, DDB1, STARD7, PARL, CXCL2, ORAI1, TBC1D5,
RPL6, DUSP2, MBTPS1, OTULINL, KLF4, EVI2A, TOP2B, PLXNB2, USP35, NHS, HLA-DMA, ASRGL1, TXLNG, ID2, CXCL3, TGFBR1, NOC2L, ATP2B1, RPL17, IRF8, VSIG4, RPL19, AHCYL1, CYP27A1, PXMP2,
PLAU, CLEC5A, CD14, RNF181, CNPY3, RNF5, GASK1B, RASA4, LAT2, SESN3, TMT1A, LRRC58, RAI14, IL13RA1, ISCU, RPL29, ADAM28, RPL7, CCDC152, SLC16A6, STAB1, SMARCA4, NDUFA2, GAPT, HINT1,
CASTOR1, FABP5, SPRY2, RB1CC1, TSTD1, FCAR, DPYD, CALM2, ECH1, NDUFAF2, BCKDHA, S100A4, RPL13, MSL3B, TM6SF1, ITGB2, DPEP2, JUN, RETSAT, MOSPD2, PRAG1, S100A8, EEF1B2, IVNS1ABP, TACC1,
ALDH2, CTSK, FYB1, SPINT2, ZMAT5, CENPBD2P, ZNF395, MT1X, RPS25, RPS27A, SNX30, TXLNB, PGLS, TMEM176A, SORL1, MFF, OLFM1, SSH2, NCBP2, SGK3, PPTC7, VCAN, PRPF19, SRSF2, ABCC3,
CORO1A, CCR2, RPL7A, PFDN5, NRG1, WRN, TBC1D14, DEF6, COLGALT1, CRYL1, MRPL20, TMEM160, ZFP36L1, RPL26L1, ZNF106, ZFP36, NAA20, GGH, RPL23A, EGR2, PLBD1, ZFPL1, HERPUD1, BTG2, TMEM45A,
ITGB5, CIB1, SLC35E1, SMG1P7, PLXNC1, S100A9, DAP, IL16, PSTPIP2, KRT10, CHTF18, TBXAS1, GPATCH11, GPHN, RPS19, DNAJC10, CD101, EOLA2, MLXIP, ADI1, RASAL1, GSN, LIMS1, IFNGR1, AGL,
EGR1, PGP, CASD1, PRKRA, PHLDA1, WWC3, H2AZ2, CXCR4, RPL10A, MIS12, TGFBR2, RPS11, MAP3K3, THBD, RAB28, COPS7A, MARS2, SBDS, CDK11A, SPATA20, CYBB, CTD-2574D22.6, H3-3A, POU2F1, GTF3C2,
ATM, PRKAG3, NCF4, JAML, FAM78A, RPLP0, MGAM, RPS8, VASH1, CYP51A1, FNTB, DUSP1, ALOX5, ZSWIM7, LRRC31, MAP3K2, GPR183, HTR7, ZNF582, H2AZ1, MTMR10, HACD2, LTA4H, FCN1, ZBED11,
SLC7A11, CCNY, ANKRD44, C1orf122, ADK, PTTG1, GRK6, SCRN2, CCT3, RPL13A, ADSS2, PRPS2, EVI2B, ATP6AP2, MCEMP1, GLIPR1, LYZ, HLA-DQB1, MIDEAS, RSAD1, ZNF569, DOCK5, PRKAR2A, CD302, CLEC4A

Study: GSE132048
